Set: BC-21-EB65_10uM
Species: Homo sapiens
Database: Harmonizome dataset NIBR DRUG-seq U2OS MoA Box Gene Expression Profiles
Description: Dose=10uM, Uridine-5'-Diphosphate, P2Y6 purinoceptor antagonist targeting P2RY6 (Novartis, 6031)
Link: https://pubchem.ncbi.nlm.nih.gov/compound/6031
Set type: drug perturbation
Association: gene-drug perturbation associations by differential expression of gene following drug perturbation
Measurement: gene expression by RNA-seq

Increased expression (41):
- S100A2 (S100 calcium binding protein A2)
- SSR4 (signal sequence receptor subunit 4)
- GNAS (GNAS complex locus)
- TIMP1 (TIMP metallopeptidase inhibitor 1)
- APRT (adenine phosphoribosyltransferase)
- S100A6 (S100 calcium binding protein A6)
- CSNK2B (casein kinase 2 beta)
- KRT17 (keratin 17)
- ANXA2 (annexin A2)
- RHOG (ras homolog family member G)
- MFAP2 (microfibril associated protein 2)
- GAPDH (glyceraldehyde-3-phosphate dehydrogenase)
- UBE2C (ubiquitin conjugating enzyme E2 C)
- TMEM147 (transmembrane protein 147)
- COX8A (cytochrome c oxidase subunit 8A)
- IFITM3 (interferon induced transmembrane protein 3)
- EIF5AL1 (eukaryotic translation initiation factor 5A like 1)
- MCM4 (minichromosome maintenance complex component 4)
- CDC20 (cell division cycle 20)
- POLR2M (RNA polymerase II subunit M)
- CRABP2 (cellular retinoic acid binding protein 2)
- RPS15 (ribosomal protein S15)
- COX5B (cytochrome c oxidase subunit 5B)
- SNRPD2 (small nuclear ribonucleoprotein D2 polypeptide)
- KISS1 (KiSS-1 metastasis suppressor)
- RPS5 (ribosomal protein S5)
- PSMB3 (proteasome 20S subunit beta 3)
- NDUFA11 (NADH:ubiquinone oxidoreductase subunit A11)
- PRR11 (proline rich 11)
- RPL37A (ribosomal protein L37a)
- PUSL1 (pseudouridine synthase like 1)
- ATOX1 (antioxidant 1 copper chaperone)
- PRMT1 (protein arginine methyltransferase 1)
- LGALS1 (galectin 1)
- MTA3 (metastasis associated 1 family member 3)
- THOC6 (THO complex subunit 6)
- NOP10 (NOP10 ribonucleoprotein)
- NDUFA3 (NADH:ubiquinone oxidoreductase subunit A3)
- MDFI (MyoD family inhibitor)
- ECI1 (enoyl-CoA delta isomerase 1)
- MVP (major vault protein)

Decreased expression (51):
- DHRS2 (dehydrogenase/reductase 2)
- RPL9 (ribosomal protein L9)
- PKP4 (plakophilin 4)
- CLPTM1L (CLPTM1 like)
- ELAVL1 (ELAV like RNA binding protein 1)
- GTF3C6 (general transcription factor IIIC subunit 6)
- RPS6 (ribosomal protein S6)
- ESYT1 (extended synaptotagmin 1)
- AKT3 (AKT serine/threonine kinase 3)
- GTF2A2 (general transcription factor IIA subunit 2)
- HSPA1A (heat shock protein family A (Hsp70) member 1A)
- WRNIP1 (WRN helicase interacting protein 1)
- RPL3 (ribosomal protein L3)
- RPS23 (ribosomal protein S23)
- NME1-NME2 (NME1-NME2 readthrough)
- PGLS (6-phosphogluconolactonase)
- SMAD6 (SMAD family member 6)
- PLAUR (plasminogen activator, urokinase receptor)
- EIF3B (eukaryotic translation initiation factor 3 subunit B)
- ANKFY1 (ankyrin repeat and FYVE domain containing 1)
- CAMSAP1 (calmodulin regulated spectrin associated protein 1)
- TNFAIP1 (TNF alpha induced protein 1)
- SLC8B1 (solute carrier family 8 member B1)
- LTO1 (LTO1 maturation factor of ABCE1)
- TOMM5 (translocase of outer mitochondrial membrane 5)
- DUSP3 (dual specificity phosphatase 3)
- RANBP10 (RAN binding protein 10)
- EIF4G2 (eukaryotic translation initiation factor 4 gamma 2)
- PSMB9 (proteasome 20S subunit beta 9)
- HSF1 (heat shock transcription factor 1)
- TP53 (tumor protein p53)
- IFT20 (intraflagellar transport 20)
- TUBB6 (tubulin beta 6 class V)
- DEGS1 (delta 4-desaturase, sphingolipid 1)
- GRB10 (growth factor receptor bound protein 10)
- EMB (embigin)
- RPL4 (ribosomal protein L4)
- EIF1 (eukaryotic translation initiation factor 1)
- MND1 (meiotic nuclear divisions 1)
- TYMS (thymidylate synthetase)
- NFKBIA (NFKB inhibitor alpha)
- RPS20 (ribosomal protein S20)
- RNF11 (ring finger protein 11)
- RNF26 (ring finger protein 26)
- GPSM3 (G protein signaling modulator 3)
- SQSTM1 (sequestosome 1)
- RPF1 (ribosome production factor 1 homolog)
- ARAF (A-Raf proto-oncogene, serine/threonine kinase)
- GDI1 (GDP dissociation inhibitor 1)
- CAMK4 (calcium/calmodulin dependent protein kinase IV)
- HNRNPC (heterogeneous nuclear ribonucleoprotein C)
